# Vemurafenib_COLO 205

Organism: Homo sapiens
Source: Harmonizome dataset Tahoe Therapeutics Tahoe 100M Perturbation Atlas
Set type: drug perturbation
Association: gene-drug perturbation associations by differential expression of gene following drug perturbation
Measurement: gene expression by RNA-seq

Vemurafenib perturbation in COLO 205 cell line (Tahoe Therapeutics)

Increased expression (100):
- LMO7 (LIM domain 7)
- SMAD3 (SMAD family member 3)
- MGAT5 (alpha-1,6-mannosylglycoprotein 6-beta-N-acetylglucosaminyltransferase)
- EXT1 (exostosin glycosyltransferase 1)
- B4GALT5 (beta-1,4-galactosyltransferase 5)
- TRIM2 (tripartite motif containing 2)
- DST (dystonin)
- PDZD8 (PDZ domain containing 8)
- AKAP13 (A-kinase anchoring protein 13)
- MACC1 (MET transcriptional regulator MACC1)
- HIVEP2 (HIVEP zinc finger 2)
- FNIP2 (folliculin interacting protein 2)
- SIPA1L2 (signal induced proliferation associated 1 like 2)
- MBNL2 (muscleblind like splicing regulator 2)
- DUSP10 (dual specificity phosphatase 10)
- FNIP1 (folliculin interacting protein 1)
- XDH (xanthine dehydrogenase)
- KDM6A (lysine demethylase 6A)
- FNDC3B (fibronectin type III domain containing 3B)
- MYO5B (myosin VB)
- KYNU (kynureninase)
- AFF1 (ALF transcription elongation factor 1)
- RFFL (ring finger and FYVE like domain containing E3 ubiquitin protein ligase)
- MAP3K5 (mitogen-activated protein kinase kinase kinase 5)
- C3orf52 (chromosome 3 open reading frame 52)
- FHIP1A (FHF complex subunit HOOK interacting protein 1A)
- USP9X (ubiquitin specific peptidase 9 X-linked)
- SPTBN1 (spectrin beta, non-erythrocytic 1)
- DIP2B (DIP2 acetate--CoA ligase B (putative))
- DPP4 (dipeptidyl peptidase 4)
- COG3 (component of oligomeric golgi complex 3)
- TMEM65 (transmembrane protein 65)
- UTY (ubiquitously transcribed tetratricopeptide repeat containing, Y-linked)
- SCNN1A (sodium channel epithelial 1 subunit alpha)
- GBE1 (1,4-alpha-glucan branching enzyme 1)
- MAN1A1 (mannosidase alpha class 1A member 1)
- TMEM39A (transmembrane protein 39A)
- PLCB1 (phospholipase C beta 1)
- ITGB8 (integrin subunit beta 8)
- YAP1 (Yes1 associated transcriptional regulator)
- HNRNPC (heterogeneous nuclear ribonucleoprotein C)
- SLK (STE20 like kinase)
- SEC24D (SEC24 homolog D, COPII component)
- ZNF638 (zinc finger protein 638)
- ASPH (aspartate beta-hydroxylase)
- DHX15 (DEAH-box helicase 15)
- SAMD4A (sterile alpha motif domain containing 4A)
- DUSP16 (dual specificity phosphatase 16)
- YEATS2 (YEATS domain containing 2)
- TNFAIP3 (TNF alpha induced protein 3)
- FRK (fyn related Src family tyrosine kinase)
- PLPP3 (phospholipid phosphatase 3)
- HUWE1 (HECT, UBA and WWE domain containing E3 ubiquitin protein ligase 1)
- RBM33 (RNA binding motif protein 33)
- SFPQ (splicing factor proline and glutamine rich)
- ATP10B (ATPase phospholipid transporting 10B (putative))
- CEMIP2 (cell migration inducing hyaluronidase 2)
- ANO6 (anoctamin 6)
- ARHGEF12 (Rho guanine nucleotide exchange factor 12)
- RFX2 (regulatory factor X2)
- HKDC1 (hexokinase domain containing 1)
- PMM2 (phosphomannomutase 2)
- CDH17 (cadherin 17)
- PPP1R15A (protein phosphatase 1 regulatory subunit 15A)
- METTL15 (methyltransferase 15, mitochondrial 12S rRNA N4-cytidine)
- MAP4K4 (mitogen-activated protein kinase kinase kinase kinase 4)
- ARIH1 (ariadne RBR E3 ubiquitin protein ligase 1)
- DYRK1A (dual specificity tyrosine phosphorylation regulated kinase 1A)
- RALGPS2 (Ral GEF with PH domain and SH3 binding motif 2)
- RAD23B (RAD23 nucleotide excision repair protein B)
- DIDO1 (death inducer-obliterator 1)
- MAP4K3 (mitogen-activated protein kinase kinase kinase kinase 3)
- FOSB (FosB proto-oncogene, AP-1 transcription factor subunit)
- DCBLD2 (discoidin, CUB and LCCL domain containing 2)
- USPL1 (ubiquitin specific peptidase like 1)
- DSCAM (DS cell adhesion molecule)
- CHD1 (chromodomain helicase DNA binding protein 1)
- ATXN1 (ataxin 1)
- RFX3 (regulatory factor X3)
- SEC61A1 (SEC61 translocon subunit alpha 1)
- ARHGAP21 (Rho GTPase activating protein 21)
- OGT (O-linked N-acetylglucosamine (GlcNAc) transferase)
- CRY1 (cryptochrome circadian regulator 1)
- NAA35 (N-alpha-acetyltransferase 35, NatC auxiliary subunit)
- FZR1 (fizzy and cell division cycle 20 related 1)
- DAB2 (DAB adaptor protein 2)
- JMJD1C (jumonji domain containing 1C)
- SPAG9 (sperm associated antigen 9)
- TBC1D5 (TBC1 domain family member 5)
- PBX3 (PBX homeobox 3)
- DAND5 (DAN domain BMP antagonist family member 5)
- SLTM (SAFB like transcription modulator)
- FNDC3A (fibronectin type III domain containing 3A)
- ZHX2 (zinc fingers and homeoboxes 2)
- HSPA8 (heat shock protein family A (Hsp70) member 8)
- PTPRK (protein tyrosine phosphatase receptor type K)
- RASEF (RAS and EF-hand domain containing)
- SUPT6H (SPT6 homolog, histone chaperone and transcription elongation factor)
- CNOT1 (CCR4-NOT transcription complex subunit 1)
- NFKB1 (nuclear factor kappa B subunit 1)

Decreased expression (100):
B2M, TPT1, GAPDH, HLA-B, IFI6, ANXA2, PTMA, ZMYND8, EPSTI1, EGR1, PERP, RNF213, PKM, STAT1, HSP90B1, C6orf132, IFI27, PARP14, LYZ, RPL35A, HSPA5, PLA2G2A, XAF1, TXNIP, SYNE2,
RIGI, AREG, LOC102724023, DNAJC15, SP100, FTL, N4BP2L2, HLA-E, EIF1, IFIT3, MX2, RPS6, NPSR1, SLC38A1, SQSTM1, RPL23, ITGA6, NT5C3A, MX1, RSAD2, RPLP1, HLA-C, RPL34, ENO1, PABPC1,
TMSB10, RPL19, TM4SF19, LOC112694756, JUN, TSHZ2, EZR, BTBD9, EIF2AK2, IGFBP3, CST3, NDRG1, S100A10, GCC2, STAT3, ZKSCAN1, RPS19, TM4SF1, WSB1, DDX60, S100A6, HLA-A, MUC20, MT2A, WDR45B,
RHOBTB3, RPS8, ACTG1, YWHAB, TPM4, RPL31, ABLIM1, SDC4, LCN2, IFITM3, RPS27, H1-0, RPS24, RPL12, RPL7L1, GFPT1, ERRFI1, RRBP1, UBC, PMP22, ERC2, VDAC1, TMC5, YWHAZ, IFIH1
